Gene list: IL16
Species: Homo sapiens
Database: Harmonizome dataset LINCS L1000 CMAP CRISPR Knockout Consensus Signatures
Description: interleukin 16. The protein encoded by this gene is a pleiotropic cytokine that functions as a chemoattractant, a modulator of T cell activation, and an inhibitor of HIV replication. The signaling process of this cytokine is mediated by CD4. The product of this gene undergoes proteolytic processing, which is found to yield two functional proteins. The cytokine function is exclusively attributed to the secreted C-terminal peptide, while the N-terminal product may play a role in cell cycle control. Caspase 3 is reported to be involved in the proteolytic processing of this protein. Alternate splicing results in multiple transcript variants. [provided by RefSeq, Feb 2010] (NCBI Entrez Gene Database, 3603)
Link: https://ncbi.nlm.nih.gov/gene/3603
Set type: gene perturbation
Association: gene-gene associations by differential expression of gene A following perturbation of gene B
Measurement: gene expression by L1000 assay

Increased expression (250):
EPCAM, RPS4Y1, GPRC5A, PUF60, COQ8A, SELENOP, RCAN1, KANK1, CLIC5, LTF, ANOS1, SORL1, AEBP1, PROM1, CFI, ESRP1, CDH1, WWTR1, THBS2, TPD52, CHST15, TM4SF1, MAP7, SRPX, TACSTD2,
BHLHE41, MFAP5, SERPINA5, NEDD9, EAF2, KLF6, SERPINA3, ELOVL2, TGFB3, COL10A1, ANXA3, CP, LAMP5, KDM5D, ISG20, EIF1AY, CHPT1, LGALS13, F2RL1, ASPN, EGR1, CADM1, SPON1, ACYP2, NEBL,
SYBU, DEPTOR, SRPX2, PTBP3, MALL, MXRA5, STOM, GNAS, TRPS1, ZMAT3, TIMM9, DOK5, GALNT3, NRCAM, GLDC, LRRC15, RGS10, HEY1, VLDLR, CPVL, TPD52L1, STK38L, CDH3, CARMIL1, SCD5,
MGP, CXADR, INSR, TSPAN8, FAM107A, MTDH, PTHLH, SH3BGR, PTPRN2, MCOLN1, C1QTNF3, CALB1, SLPI, CMAHP, TCIM, DSP, SELL, TRAF3IP2, MTUS1, FAR2, MYBPC1, PSMA7, CSRP2, SLC15A2, DHRS3,
RARRES1, EFHD1, DDX11, TNFAIP3, BIK, MBD2, DLK1, VSIG4, TMPRSS4, GLUL, SH3YL1, FGF13, CEMIP, BCAT1, ACAA1, DAAM1, NME4, TSPAN13, RIPK2, ITM2C, NRN1, SMYD2, CEL, STIMATE, INHBA,
MYH10, ZNF706, ZBED2, USP7, PTP4A1, IQCK, STK17A, LMCD1, SLC39A4, OXTR, ABAT, OPHN1, SCNN1A, PIGP, CEBPD, AK4, CYBA, LXN, IGLL1, SINHCAF, MS4A4A, AZIN1, PIEZO2, SEPTIN4, RBMS1,
CDKN1A, ELF5, SAT1, COBL, HSPD1, IL1R1, GALNT2, EPYC, C3, MAP1LC3B, ICAM2, TXNL4A, GPRC5B, TMEM100, LIPG, AHSG, CLTB, ASAP2, CD55, GATA6, AQP4, ECM2, DHRS9, AREG, CLU,
LY86, GPX7, RHOH, MVP, DKK1, UBFD1, NID2, SLC39A8, FAS, MYO1B, AQP1, NUDT9, NT5E, ZNF165, C7, RAPGEF5, KLK6, NOLC1, FBLN5, CLMN, JMJD6, KLK10, ADAM28, STON1, GUCY1A1,
MERTK, POSTN, ABCA8, OR7E14P, HSBP1, BFAR, POLR2I, HOMER1, ALB, RRAGA, SNX11, P2RX5, BGN, GMDS, CLDN8, PLEKHF2, PDE4B, NPY1R, SLC35A3, FZD3, F3, SLC1A3, B3GNT2, FAM171A1, COX17,
HSPA2, BOP1, VSNL1, IL6ST, SORBS1, ARID4A, TLR4, KRT19, AUTS2, MYO1C, HSD17B6, BMERB1, SNRNP25, TLR7, RNF144A, SC5D, YAP1, LOX, SLIRP, CD38, BTG2, LMBRD1, HPGDS, CILP, AGT

Decreased expression (250):
XIC JCHAIN CD40 SRGN PGAM1 MMP1 SLC6A8 OLFM4 PKM GJA1 TCEAL9 COL6A2 STXBP2 ALDH1A2 NFATC3 BEX3 AKAP8 TXLNA SH3BGRL PRDX2 EMP3 SLC3A1 SPINK1 FSTL1 AKR7A2
RAPSN TFPI2 FZD2 GAPDH P3H2 PDZK1IP1 AGRN WNT5A GULP1 SPON2 CNN3 LGALS1 ATP6V1D PAFAH1B1 ZBTB20 KRAS PLEKHA5 TBX3 ARNT2 HPGD CCL17 MAOA RIN2 FADS1 ABCC4
CHKB PLA2G4A TMSB15A ANXA5 AQP3 PRKACB MBOAT7 MYBL1 RTL8C CAV1 COL6A1 PLPP3 CLCN3 RRS1 CEBPA GNG11 G6PD PDGFRA ZFP36L1 COL4A5 QSOX1 HDHD5 ACADVL LYST CDC42EP3
CDK13 ADIRF CXCL6 LUC7L3 RACGAP1 EPHB2 PKD2 DEFA5 KDM6A DNAJA3 CLCA1 PLD3 TENT4A ZEB1 NUP85 PRAME EPHX1 RTN2 ECM1 FXYD2 PDE4A IDH1 PDLIM4 RANBP1 CKAP4
SLC25A1 CHAC1 AKR1B1 DEFA6 TGM2 METTL17 SOD2 FABP6 FGL2 ESYT1 P4HTM WASHC4 ACO1 CCNL2 RXRA GOLGA8A MYLIP TMEM158 ORC1 POLG2 SCGB1D2 FKBP11 FASN ANO10 TFAP2A
GSTT1 NEAT1 PRKAR1A MITF BSG SLC25A37 DMBT1 DNMT3A P4HB VPS13A ABCA5 NOTCH2NLA TNKS KPNA6 FOXF1 TAX1BP3 SERPINB4 PIK3CD UBR4 HMG20A DMXL2 MARS1 SREBF1 SLC7A5 MOSPD1
MINK1 FAM13B EPHX3 NFE2 SST ADO IL7R ESPL1 LTBP4 ZNF638 MLPH SLC37A4 SEMA6A GABBR1 MMP2 CCL22 ALOX15 RRM2 ENPP2 SDCBP MAMLD1 TAL1 SUPT16H COL1A2 DMPK
MMP3 CRISP3 GOLM1 NAGA TIMP1 KIAA0232 TMEM106B PGD USP48 MED15 SEMA3C DYNC1LI2 SERPINB2 CENPT LPCAT1 ECHDC3 CCND2 MAF BCHE MAN2A1 SRSF11 CCDC92 FCER2 HIC2 DDX3X
PTN TNFAIP8 GGA1 VAMP1 KANK2 MSC CA11 ECHDC2 ITGB1 DGCR8 TRIB3 PRUNE2 SUCLG2 DGS2 SGK1 TUT4 VEZF1 ANGEL2 CSAD DHX40 MAGEA11 ABCA7 FBLN1 FUBP1 RTN3
CEACAM6 MEX3D CRABP2 PRP4K PDLIM7 CDC42BPB TRPA1 ENAH MTMR1 PTPRE ENTPD4 PLEKHM1 TBL1X INTS1 OS9 KLK3 IRS2 SHMT2 MAP3K3 KRT13 BCAP31 G3BP2 DPYD ANKRD10 TMEM165
